proguanil-3505
Homo sapiens, Harmonizome dataset CMAP Signatures of Differentially Expressed Genes for Small Molecules

Set type: small molecule perturbation
Association: gene-small molecule associations by differential expression of gene following small molecule perturbation
Measurement: gene expression by microarray

Increased expression (99):
STRN, SUN1, GLS, CD58, TCP11L1, RB1, BLNK, CFAP410, GLDC, PER2, PKD1L1-AS1, ITGB3, TEP1, NUP88, SERGEF, PCDHGA11, MINDY2, TNFRSF14, XRCC4, ELL2, THY1, GAL, TMCC2, TBC1D2B, CHERP,
PHF8, IFT54, PHEX, PCDHA5, GTF2A1, TIMP4, RALGPS2, PCSK6, ARID3B, GUCY1A2, FUT6, PPP1R37, TNKS2, BBLN, SIRT4, ZNF235, LOC646934, NCOA2, MTSS2, FOXN3, FGF6, HFE, TENM1, PSD3, ATPAF2,
TPMT, SATB2, PML, SLC35D1, GSN-AS1, SCN2B, IZUMO4, STK17A, ALCAM, IL11, TLE4, EDRF1, KCNS1, HIC2, ZFX, RMND5A, PFKFB2, MMRN2, SC5D, SOS2, MRPL41, WSB1, SPON2, PPIL2, NUDT7,
H4C5, EML2, MAOA, UBA7, ADAMTS7, DSG3, TRIM68, STS, ANXA10, ACACB, PLD1, PIP5K1A, RETN, ANG, SPDEF, IGHMBP2, CASP2, SKIL, NEB, CCDC186, IFFO1, TRAC, FANCA, SDC2

Decreased expression (99):
STK16, MCC, SCHIP1, ITGA3, CHST11, WDR19, PIBF1, TNFSF13, CD302, C1QTNF3, MBTPS2, STARD5, VGF, RUSC2, WDR18, CLUHP3, BCORL1, NALF2, ASPSCR1, MAP4K2, MYL5, KCNN4, ABHD14A, HTR1E, TCP10L3,
ZBED1, NUP62CL, CLDN9, HYI, CST6, VWA1, PRSS22, ITGA5, SMPD2, PPT2, MT1H, FDXR, GNAT2, SGTA, DAGLA, RAB11FIP5, LIME1, NPFFR1, MAPK12, FGF23, SKIC2, KIAA0894, NACA2, ASPHD1, SNAPC2,
LY6D, CCDC85C, C14orf132, VPS39, EFNA3, TOP6BL, ZNF37BP, CXCR2, SULT2B1, CLCF1, FOXN2, GABRB2, RASSF7, EDC4, SLC25A22, FAAH, SLC35C1, LZTR1, UBXN6, VPS35L, FER, SIRT6, C10orf95, CNGB3, FSCN1,
FBXL6, SLC12A7, SKI, RASL11B, SLC44A1, B4GALT2, ADM, RAC3, LYRM9, PPFIA3, OLFML2A, KCTD20, CASZ1, ELMO3, IRF1, BATF, ZNF787, NES, KATNIP, LRRC61, CBX7, CYP4B1, SLC22A4, TMEM53
